Organism: Homo sapiens
Source: Enrichr library LINCS L1000 Chem Pert
Set type: genes differentially expressed after treatment with a drug or compound
Resource: https://clue.io/

Up-regulated or higher (49):
- ACTL7B (actin like 7B)
- ACTL8 (actin like 8)
- ADGRB1 (adhesion G protein-coupled receptor B1)
- ASMT (acetylserotonin O-methyltransferase)
- ATXN7L1 (ataxin 7 like 1)
- BAHD1 (bromo adjacent homology domain containing 1)
- CACNA1I (calcium voltage-gated channel subunit alpha1 I)
- CACTIN (cactin, spliceosome C complex subunit)
- CCDC40 (coiled-coil domain 40 molecular ruler complex subunit)
- CEP97 (centrosomal protein 97)
- CIB2 (calcium and integrin binding family member 2)
- COPZ2 (coat protein complex I subunit zeta 2)
- CRB1 (crumbs cell polarity complex component 1)
- CROCC (ciliary rootlet coiled-coil, rootletin)
- DCPS (decapping enzyme, scavenger)
- DCT (dopachrome tautomerase)
- DHRS12 (dehydrogenase/reductase 12)
- EPB41L2 (erythrocyte membrane protein band 4.1 like 2)
- ERG (ETS transcription factor ERG)
- FAM163A (family with sequence similarity 163 member A)
- FMO2 (flavin containing dimethylaniline monoxygenase 2)
- FOS (Fos proto-oncogene, AP-1 transcription factor subunit)
- FTH1P5 (ferritin heavy chain 1 pseudogene 5)
- GABRA4 (gamma-aminobutyric acid type A receptor subunit alpha4)
- GATA3 (GATA binding protein 3)
- GOLPH3L (golgi phosphoprotein 3 like)
- PLP1 (proteolipid protein 1)
- PLS3 (plastin 3)
- PLSCR2 (phospholipid scramblase 2)
- PLXDC1 (plexin domain containing 1)
- PLXNA1 (plexin A1)
- PODXL (podocalyxin like)
- POLR3F (RNA polymerase III subunit F)
- RNASEH2A (ribonuclease H2 subunit A)
- SGCB (sarcoglycan beta)
- SIKE1 (suppressor of IKBKE 1)
- SLC22A1 (solute carrier family 22 member 1)
- SLC29A1 (solute carrier family 29 member 1 (Augustine blood group))
- SLC30A10 (solute carrier family 30 member 10)
- SLC38A6 (solute carrier family 38 member 6)
- SLC3A2 (solute carrier family 3 member 2)
- SPPL2B (signal peptide peptidase like 2B)
- SQLE (squalene epoxidase)
- SRGN (serglycin)
- SRPK3 (SRSF protein kinase 3)
- SSTR3 (somatostatin receptor 3)
- UTP25 (UTP25 small subunit processome component)
- ZNF862 (zinc finger protein 862)
- ZNF91 (zinc finger protein 91)

Down-regulated or lower (79):
- ABCC5 (ATP binding cassette subfamily C member 5)
- ACTL7A (actin like 7A)
- AKAP13 (A-kinase anchoring protein 13)
- ALDH7A1 (aldehyde dehydrogenase 7 family member A1)
- AOX1 (aldehyde oxidase 1)
- APMAP (adipocyte plasma membrane associated protein)
- ARSD (arylsulfatase D)
- ASB4 (ankyrin repeat and SOCS box containing 4)
- ATP2B3 (ATPase plasma membrane Ca2+ transporting 3)
- B4GALT1 (beta-1,4-galactosyltransferase 1)
- BAHCC1 (BAH domain and coiled-coil containing 1)
- BRD3OS (BRD3 opposite strand)
- CCL18 (C-C motif chemokine ligand 18)
- CDC14B (cell division cycle 14B)
- CDC42EP4 (CDC42 effector protein 4)
- CDH3 (cadherin 3)
- CEBPD (CCAAT enhancer binding protein delta)
- CEP76 (centrosomal protein 76)
- COL4A3 (collagen type IV alpha 3 chain)
- COMMD8 (COMM domain containing 8)
- COPS8 (COP9 signalosome subunit 8)
- CTNNAL1 (catenin alpha like 1)
- CTSE (cathepsin E)
- CYP2E1 (cytochrome P450 family 2 subfamily E member 1)
- DCUN1D4 (defective in cullin neddylation 1 domain containing 4)
- DDX31 (DEAD-box helicase 31)
- DUSP7 (dual specificity phosphatase 7)
- ENDOU (endonuclease, poly(U) specific)
- FBXO24 (F-box protein 24)
- FERMT2 (FERM domain containing kindlin 2)
- FGF14 (fibroblast growth factor 14)
- GJB3 (gap junction protein beta 3)
- GUF1 (GTP binding elongation factor GUF1)
- H2BC8 (H2B clustered histone 8)
- IGHM (immunoglobulin heavy constant mu)
- IL16 (interleukin 16)
- INF2 (inverted formin 2)
- ING1 (inhibitor of growth family member 1)
- INO80B (INO80 complex subunit B)
- ITGB1BP1 (integrin subunit beta 1 binding protein 1)
- ITGB4 (integrin subunit beta 4)
- ITGB5 (integrin subunit beta 5)
- ITSN1 (intersectin 1)
- JMJD7 (jumonji domain containing 7)
- KCNA3 (potassium voltage-gated channel subfamily A member 3)
- KLHDC8A (kelch domain containing 8A)
- KRIT1 (KRIT1 ankyrin repeat containing)
- LAMA4 (laminin subunit alpha 4)
- LHX1 (LIM homeobox 1)
- LMX1B (LIM homeobox transcription factor 1 beta)
- MAP2K2 (mitogen-activated protein kinase kinase 2)
- MARS1 (methionyl-tRNA synthetase 1)
- MEIS3P1 (Meis homeobox 3 pseudogene 1)
- MLEC (malectin)
- MPP3 (MAGUK p55 scaffold protein 3)
- MSX1 (msh homeobox 1)
- MT1G (metallothionein 1G)
- MTCL1 (microtubule crosslinking factor 1)
- MTMR7 (myotubularin related protein 7)
- NBR1 (NBR1 autophagy cargo receptor)
- NCR3 (natural cytotoxicity triggering receptor 3)
- NHLRC2 (NHL repeat containing 2)
- NR4A3 (nuclear receptor subfamily 4 group A member 3)
- OSBPL7 (oxysterol binding protein like 7)
- PGM5 (phosphoglucomutase 5)
- PIP4K2A (phosphatidylinositol-5-phosphate 4-kinase type 2 alpha)
- PREPL (prolyl endopeptidase like)
- PRKCI (protein kinase C iota)
- PSD4 (pleckstrin and Sec7 domain containing 4)
- PSG1 (pregnancy specific beta-1-glycoprotein 1)
- PSG3 (pregnancy specific beta-1-glycoprotein 3)
- PSMD10 (proteasome 26S subunit, non-ATPase 10)
- RGS10 (regulator of G protein signaling 10)
- RPAIN (RPA interacting protein)
- STK38 (serine/threonine kinase 38)
- TCP11L1 (t-complex 11 like 1)
- TMEM230 (transmembrane protein 230)
- TRPM3 (transient receptor potential cation channel subfamily M member 3)
- YRDC (yrdC N6-threonylcarbamoyltransferase domain containing)

Gene list: CPC012 NPC 24H-BRD-K14316227-10.0
